# BRD-K14350179

Organism: Homo sapiens
Source: Harmonizome dataset LINCS L1000 CMAP Chemical Perturbation Consensus Signatures
Set type: small molecule perturbation
Association: gene-small molecule associations by differential expression of gene following small molecule perturbation
Measurement: gene expression by L1000 assay

Increased expression (49):
CHERP, HS2ST1, PPARA, MYO16, PRORP, DOCK4, LMO3, SFXN3, OSMR, EPAS1, TGFBR2, WASHC4, RBM41, MEP1B, PRUNE2, KRT75, RPL11, RPL37, A1CF, POPDC2, NGRN, PRPF40A, MPL, CLDN1, DPEP1,
EIF3K, MYH11, PIGR, NR1H4, RPL19, C2orf68, AIF1, ECE2, TUBAL3, CNOT6, H2BC13, DNASE2B, FUT3, CA6, SSUH2, FUT6, DEFA5, RPLP0, RPLP1, CCHCR1, BCL11B, GNPAT, TCEAL2, PCDHGA10

Decreased expression (40):
TIMELESS FRS2 CLTC STX18 WNT2 THSD7A SPDEF CACNG1 GLT8D2 CD96 MED27 MEGF9 ADAM12 MSH6 NPAS3 SSH1 ADGRA2 BBS4 LDB2 SYNGR3 CEACAM7 SYT11 ENPP2 EFHD1 CNTNAP2
DACT1 GALNT12 RGS4 IL2RB STRA6 FLT1 GGCT MAP2K6 ZFAND5 IGHMBP2 MOBP FGF2 OSBPL1A PRPS2 TPBG
